Signature: BIX-01338
Species: Homo sapiens
Database: PTMsigDB
Category: PERT-P100-DIA

Proteins with sites that go up (3):
- DCAF1 (DDB1 and CUL4 associated factor 1): S1000 up
- DPF2 (double PHD fingers 2): S142 up
- NOLC1 (nucleolar and coiled-body phosphoprotein 1): T610 up

Proteins with sites that go down (2):
- CCNYL1 (cyclin Y like 1): S344 down
- PLEC (plectin): T4030 down
